Silenced gene: LHX9
Species: Homo sapiens
Database: CM4AI KOLF21J CRISPRi Gene Perturbation Atlas, Harmonizome

Up-regulated genes (234):
PIWIL3 SQOR OR5H6 BACE1 TBC1D26 NOBOX FAM13A TNFSF10 NYX CACNG8 CDH17 SOWAHB GJB1 PAPLN TCF21 C1QL2 COL6A6 BRI3BP CA5A KLHL41 LONRF2 TNFSF15 OR1L6 PADI3 KCNK7
TLR1 AWAT1 KMO GAD2 CD226 UCP1 OR2A1 PRM1 ANKRD34A MYH13 SPMIP3 DEFB131B DHRS2 TGM5 SPINK13 VWA7 SP7 CLDN16 FABP12 HPR CACUL1 DEFB134 FABP9 DMBX1 SKIL
JADE2 CSNK2A3 ASAH2 VNN2 DVL1 RBBP9 COG5 EPHB3 PARP3 OIT3 KCNMB1 ANKUB1 CYBB SUN3 OR51B5 EFCAB9 ASB4 WDR26 DTNA UBN2 LRRIQ3 HPX FAM187B ZNF232 DRD5
CNTF MCMDC2 LEMD1 FAM81B KLK14 IL17C TMEM121 SOSTDC1 RTCB PHOSPHO2-KLHL23 P2RY13 SOHLH1 LILRB5 SCNN1D CCDC42 PLGLB1 SYNJ1 ARLN AURKA GLG1 BATF ALDOB GDF6 C13orf46 TNNI2
RAB34 SH3KBP1 ROBO4 CFHR3 WARS1 SPON2 TBC1D21 AVPR1A COLGALT1 NFIC TRARG1 SLC25A20 VSIR NEURL2 TMC3 ADRB1 DNASE2B CHRDL2 FPR3 NCR3 C6orf118 MCEMP1 CSAG1 SPINK6 DDTL
LTB EFCC1 IL17B PARVG KICS2 ARX PMIS2 MISP ROPN1L OLIG2 UCHL3 SYT4 RNF44 POP7 P2RX6 CLIC5 C10orf67 SEL1L3 PTH ZNF556 ENTPD3 MGME1 SPEGNB KEAP1 GOLGA8M
HES2 GATA3 BRPF1 PDGFRA CTRB1 PSMD3 TSN PCDHB1 BMI1 DIO3 AQP10 SGCA TYR TMEM178A FMO2 ISM2 SOX18 CSTL1 HIGD2B OR51I2 TERF1 SV2A CLEC18B FOXP3 MTTP
H2AC7 CA9 CDCA2 OR2AG1 C11orf91 CARD18 HEPACAM BTNL3 GRAP2 PRR15L OVGP1 CWH43 LHX6 PRPF40B CIMAP1A CA6 SLC6A12 NUTM2A IFTAP FBXO39 PPP2R5D SHLD1 ANXA8 SLC39A12 IL31RA
GJD2 THBD OCIAD2 DNAH12 TRABD2B SFTPB C15orf61 IFT43 XCL1 IFITM10 VCX3B CNTN6 IDO1 SRR GREM1 OR7C1 ZNF366 MUCL3 AKR7L IGFL2 OCSTAMP CDK17 TNFRSF14 KLK5 PAFAH2
OR52N1 MYMK SNAI1 KIR3DL2 TRIM50 MAB21L4 LRRTM4 MYPN AQP9
